Set: Niclosamide (olamine)_A498
Species: Homo sapiens
Database: Harmonizome dataset Tahoe Therapeutics Tahoe 100M Perturbation Atlas
Description: Niclosamide (olamine) perturbation in A498 cell line (Tahoe Therapeutics)
Set type: drug perturbation
Association: gene-drug perturbation associations by differential expression of gene following drug perturbation
Measurement: gene expression by RNA-seq

Increased expression (100):
SOD2, MYH9, MDM2, SERPINE1, NAMPT, SPTBN1, HSPA5, FTH1, YWHAZ, GOLGA4, EEF2, CXCL8, ANKRD33B, PTBP3, FNDC3B, UGCG, SBF2, HSP90AB1, ACBD3, PRRC2C, UBA6, CADM1, PABPC1, RIPK2, TNFRSF10B,
RTN4, ATP13A3, ATP1B1, EPRS1, RB1CC1, PTPRJ, NDRG1, VCAM1, SEPTIN9, ADAM17, CSF1, ABCA1, CALU, PTMA, CCL2, RNF220, NRIP1, GARS1, BIRC6, OSBPL3, KMT2C, MAP3K2, COG5, ABTB2, TPM3,
ANKRD11, UBE2H, AKAP9, TOP2A, SP3, MSN, MAP1B, ARRDC3, ICAM1, TFG, TNIP1, YWHAG, ZFAND3, TAX1BP1, CENPF, PLEC, NFE2L2, XPO1, PALM2AKAP2, GPRC5A, ITGB1, ZFP36L1, PPP1R15B, YWHAQ, OPTN,
CXCL2, ADAM9, NPM1, OGA, JMJD1C, MARCHF6, GOLGA2, AFTPH, JAK1, PALS2, DSTN, TNFAIP2, PPP1CB, RLIM, TCEA1, LRRC49, MBNL2, RUNX1, ADAR, ITGAV, ANKRD17, NRP2, YME1L1, GFPT1, HSPA9

Decreased expression (100):
IGFBP3, FRMD4A, GPC6, ZC3HAV1, TMSB10, GLIS3, CP, TSHZ2, IMMP2L, ASPH, INTS6, ZSWIM6, RIGI, EHBP1, PBX1, IFI44L, KYNU, KIRREL3, IFIT2, HSPB1, SCD, EFNA5, PRKCA, FAM20C, HERC4,
PDE4D, UBAP2, DIAPH3, EXOC4, HLA-B, PTH2R, P3H2, APOL1, PALLD, TFPI, TANC2, ACTG1, SORCS2, RBPMS, COL8A1, SEMA4A, PLEKHA6, OAS2, PARP14, LARP1B, ITPR1, BNC2, COL27A1, RPL31, SAMD9,
PTPRD, DGKI, OASL, DCBLD2, VCL, RRM2, TENM3, ANXA4, RPL28, PREX2, B2M, IFIT3, OAS3, ASAP1, TBCA, OXR1, PLSCR2, CRK, ARL4C, IFI6, POTEF, SPIDR, ITGA3, ADIPOR2, TEAD1,
CUX1, RFC3, RPL23, SLC16A3, GEN1, NEK10, EGFR, TPM1, C5AR1, CDR2, BRIP1, RDH10, SP100, PILRA, CLMP, SLC7A11, SPDYA, BICC1, CDK14, MT2A, CSTF3, FUS, NCOA2, KALRN, PTPRG
